Organism: Homo sapiens
Source: Harmonizome dataset NIBR DRUG-seq U2OS MoA Box Gene Expression Profiles
Set type: drug perturbation
Association: gene-drug perturbation associations by differential expression of gene following drug perturbation
Measurement: gene expression by RNA-seq

Increased expression (18):
- BUD31 (BUD31 spliceosome associated protein)
- IL18 (interleukin 18)
- FBXW5 (F-box and WD repeat domain containing 5)
- NONO (non-POU domain containing octamer binding)
- GNA12 (G protein subunit alpha 12)
- MFGE8 (milk fat globule EGF and factor V/VIII domain containing)
- UBC (ubiquitin C)
- RPLP0 (ribosomal protein lateral stalk subunit P0)
- MDK (midkine)
- MYL12B (myosin light chain 12B)
- ACTR1A (actin related protein 1A)
- RPS14 (ribosomal protein S14)
- SF3B6 (splicing factor 3b subunit 6)
- RPS5 (ribosomal protein S5)
- ZMPSTE24 (zinc metallopeptidase STE24)
- MYH6 (myosin heavy chain 6)
- PPDPF (pancreatic progenitor cell differentiation and proliferation factor)
- PIH1D1 (PIH1 domain containing 1)

Decreased expression (11):
- STAM (signal transducing adaptor molecule)
- FUBP1 (far upstream element binding protein 1)
- BCAM (basal cell adhesion molecule (Lutheran blood group))
- SEPHS1 (selenophosphate synthetase 1)
- ANTKMT (adenine nucleotide translocase lysine methyltransferase)
- ATG10 (autophagy related 10)
- ZSCAN22 (zinc finger and SCAN domain containing 22)
- TUG1 (taurine up-regulated 1)
- GXYLT1 (glucoside xylosyltransferase 1)
- CSRNP2 (cysteine and serine rich nuclear protein 2)
- KNSTRN (kinetochore localized astrin (SPAG5) binding protein)

Gene list: AA-72-QI84_0.1uM
Dose=0.1uM, Phloretin, VCAM1 Expression Inhibitors;ICAM1 Expression Inhibitors;Antioxidants targeting ICAM1, VCAM1 (Novartis, 4788)
Link: https://pubchem.ncbi.nlm.nih.gov/compound/4788
